Organism: Homo sapiens
Source: Harmonizome dataset Tahoe Therapeutics Tahoe 100M Perturbation Atlas
Set type: drug perturbation
Association: gene-drug perturbation associations by differential expression of gene following drug perturbation
Measurement: gene expression by RNA-seq

Increased expression (100):
- SLC2A3 (solute carrier family 2 member 3)
- HNRNPA2B1 (heterogeneous nuclear ribonucleoprotein A2/B1)
- ERRFI1 (ERBB receptor feedback inhibitor 1)
- AREG (amphiregulin)
- KDM3A (lysine demethylase 3A)
- HSP90AB1 (heat shock protein 90 alpha family class B member 1)
- KIF5B (kinesin family member 5B)
- EGLN1 (egl-9 family hypoxia inducible factor 1)
- NPM1 (nucleophosmin 1)
- NEK7 (NIMA related kinase 7)
- EEF2 (eukaryotic translation elongation factor 2)
- ITGB1 (integrin subunit beta 1)
- CCNL1 (cyclin L1)
- XPO1 (exportin 1)
- PPP2R2A (protein phosphatase 2 regulatory subunit Balpha)
- GASK1B (golgi associated kinase 1B)
- ZNF292 (zinc finger protein 292)
- THOC1 (THO complex subunit 1)
- HNRNPU (heterogeneous nuclear ribonucleoprotein U)
- YEATS2 (YEATS domain containing 2)
- MATR3 (matrin 3)
- CPOX (coproporphyrinogen oxidase)
- MDM2 (MDM2 proto-oncogene)
- RPL41 (ribosomal protein L41)
- TXNRD1 (thioredoxin reductase 1)
- CHD1 (chromodomain helicase DNA binding protein 1)
- PUM2 (pumilio RNA binding family member 2)
- YBX1 (Y-box binding protein 1)
- TNPO1 (transportin 1)
- CEP95 (centrosomal protein 95)
- OGA (O-GlcNAcase)
- BIRC2 (baculoviral IAP repeat containing 2)
- CXADR (CXADR cell adhesion molecule)
- EIF4B (eukaryotic translation initiation factor 4B)
- EIF4A2 (eukaryotic translation initiation factor 4A2)
- PJA2 (praja ring finger ubiquitin ligase 2)
- TMEM41B (transmembrane protein 41B)
- MGAT4C (MGAT4 family member C)
- RB1CC1 (RB1 inducible coiled-coil 1)
- ALDH1A1 (aldehyde dehydrogenase 1 family member A1)
- CRISPLD1 (cysteine rich secretory protein LCCL domain containing 1)
- PDK4 (pyruvate dehydrogenase kinase 4)
- ZNF217 (zinc finger protein 217)
- NAMPT (nicotinamide phosphoribosyltransferase)
- ANXA1 (annexin A1)
- PCM1 (pericentriolar material 1)
- CAMTA1 (calmodulin binding transcription activator 1)
- NUP58 (nucleoporin 58)
- HNRNPH1 (heterogeneous nuclear ribonucleoprotein H1)
- RPL4 (ribosomal protein L4)
- ECT2 (epithelial cell transforming 2)
- EEF1A1 (eukaryotic translation elongation factor 1 alpha 1)
- HNRNPA1 (heterogeneous nuclear ribonucleoprotein A1)
- USP9X (ubiquitin specific peptidase 9 X-linked)
- NCKAP1 (NCK associated protein 1)
- CLTC (clathrin heavy chain)
- KLHL24 (kelch like family member 24)
- ARRDC3 (arrestin domain containing 3)
- TPR (translocated promoter region, nuclear basket protein)
- ADAM17 (ADAM metallopeptidase domain 17)
- ATP11A (ATPase phospholipid transporting 11A)
- CEP192 (centrosomal protein 192)
- NCOR1 (nuclear receptor corepressor 1)
- PABPC1 (poly(A) binding protein cytoplasmic 1)
- MLLT10 (MLLT10 histone lysine methyltransferase DOT1L cofactor)
- PNN (pinin, desmosome associated protein)
- PREPL (prolyl endopeptidase like)
- TNRC6A (trinucleotide repeat containing adaptor 6A)
- BRWD3 (bromodomain and WD repeat domain containing 3)
- ARHGAP12 (Rho GTPase activating protein 12)
- CLDND1 (claudin domain containing 1)
- EPRS1 (glutamyl-prolyl-tRNA synthetase 1)
- AFDN (afadin, adherens junction formation factor)
- DYNC1H1 (dynein cytoplasmic 1 heavy chain 1)
- ADAM9 (ADAM metallopeptidase domain 9)
- UBA6 (ubiquitin like modifier activating enzyme 6)
- GARS1 (glycyl-tRNA synthetase 1)
- EZR (ezrin)
- ANKRD36 (ankyrin repeat domain 36)
- RAD21 (RAD21 cohesin complex component)
- SEC23A (SEC23 homolog A, COPII component)
- BIRC6 (baculoviral IAP repeat containing 6)
- TAF1D (TATA-box binding protein associated factor, RNA polymerase I subunit D)
- NDUFV2 (NADH:ubiquinone oxidoreductase core subunit V2)
- H1-0 (H1.0 linker histone)
- MAP3K2 (mitogen-activated protein kinase kinase kinase 2)
- PCBP2 (poly(rC) binding protein 2)
- ATP11B (ATPase phospholipid transporting 11B (putative))
- DNAJC13 (DnaJ heat shock protein family (Hsp40) member C13)
- YTHDC1 (YTH N6-methyladenosine RNA binding protein C1)
- PRRC2C (proline rich coiled-coil 2C)
- DHX15 (DEAH-box helicase 15)
- NKTR (natural killer cell triggering receptor)
- HLTF (helicase like transcription factor)
- THOC2 (THO complex subunit 2)
- MARCHF6 (membrane associated ring-CH-type finger 6)
- SMG1 (SMG1 nonsense mediated mRNA decay associated PI3K related kinase)
- PPP4R1 (protein phosphatase 4 regulatory subunit 1)
- EPHA6 (EPH receptor A6)
- VAPA (VAMP associated protein A)

Decreased expression (100):
SEMA3A, NLGN1, GAPDH, HMGA2, VIM, PCDH7, EHBP1, RAB7A, EGR1, ACTG1, HSP90AA1, YAP1, PDE4D, INTS6, ZNF804A, NHSL1, SEMA3C, LRRTM4, RASAL2, PITPNC1, MSRB3, TMSB10, RIMS2, SCD, ADIPOR2,
ROBO2, DPYD, JMJD1C, ZSWIM6, ANKS1B, SMURF2, PTMA, CUX1, EIF4G3, CMIP, TUBA1B, DLC1, ERC1, GNB1, ASPH, SLC7A11, CSMD3, LPP, TPT1, LRRC23, NABP1, L3MBTL4, FTL, CEP112, SERPINB2,
SRGAP1, AGAP1, KCNQ5, ANKRD17, IMMP2L, MARCHF4, EDARADD, NAV3, EXOC4, MMP12, TAS2R14, LOC102724023, TBCA, VTI1A, SETX, RABGAP1L, R3HDM2, CCSER1, CDH12, PRH1, RCOR1, COMMD10, BPTF, NFAT5, PMEPA1,
MYPN, LRPPRC, MTHFD1L, ASXL2, ETV6, DOCK1, BCHE, ASAP1, MTAP, TFPI, CCND1, PHACTR4, PCDH9, RPL35A, HMGA1, UBAP2, EGFR, RPS8, RSU1, ASXL1, BABAM2, DNAH14, RAB10, FAF1, ERO1A

Set: Mozavaptan_A-427
Mozavaptan perturbation in A-427 cell line (Tahoe Therapeutics)
